Organism: Homo sapiens
Source: Enrichr library LINCS L1000 Chem Pert
Set type: genes differentially expressed after treatment with a drug or compound
Resource: https://clue.io/

Up-regulated or higher (99):
- JUN (Jun proto-oncogene, AP-1 transcription factor subunit)
- CRYGC (crystallin gamma C)
- INTS9 (integrator complex subunit 9)
- PHGDH (phosphoglycerate dehydrogenase)
- NR4A3 (nuclear receptor subfamily 4 group A member 3)
- LOXL1 (lysyl oxidase like 1)
- CDHR1 (cadherin related family member 1)
- GPC1 (glypican 1)
- GNAZ (G protein subunit alpha z)
- NCK1 (NCK adaptor protein 1)
- FNBP1 (formin binding protein 1)
- CDV3 (CDV3 homolog)
- IL27RA (interleukin 27 receptor subunit alpha)
- C6orf15 (chromosome 6 open reading frame 15)
- ELAVL1 (ELAV like RNA binding protein 1)
- TMEM258 (transmembrane protein 258)
- ERC2-IT1 (ERC2 intronic transcript 1)
- ANXA2P2 (annexin A2 pseudogene 2)
- CHD4 (chromodomain helicase DNA binding protein 4)
- BTN3A2 (butyrophilin subfamily 3 member A2)
- MARS1 (methionyl-tRNA synthetase 1)
- ITGB5 (integrin subunit beta 5)
- EHD2 (EH domain containing 2)
- MPC2 (mitochondrial pyruvate carrier 2)
- NPFFR1 (neuropeptide FF receptor 1)
- ZNF586 (zinc finger protein 586)
- ANXA2P1 (annexin A2 pseudogene 1)
- ALDOB (aldolase, fructose-bisphosphate B)
- PSRC1 (proline and serine rich coiled-coil 1)
- SYNGR3 (synaptogyrin 3)
- AKAP8L (A-kinase anchoring protein 8 like)
- ITGB1BP1 (integrin subunit beta 1 binding protein 1)
- JMJD7 (jumonji domain containing 7)
- CCL25 (C-C motif chemokine ligand 25)
- PPP2R5D (protein phosphatase 2 regulatory subunit B'delta)
- CLCN7 (Cl-/H+ antiporter 7)
- EP300 (EP300 lysine acetyltransferase)
- SYNRG (synergin gamma)
- OLFML2B (olfactomedin like 2B)
- FLOT2 (flotillin 2)
- ZWINT (ZW10 interacting kinetochore protein)
- IFI44L (interferon induced protein 44 like)
- AKAP9 (A-kinase anchoring protein 9)
- UGDH (UDP-glucose 6-dehydrogenase)
- HSP90B1 (heat shock protein 90 beta family member 1)
- NR0B2 (nuclear receptor subfamily 0 group B member 2)
- CEP97 (centrosomal protein 97)
- EFNB2 (ephrin B2)
- PCLAF (PCNA clamp associated factor)
- CACNA1B (calcium voltage-gated channel subunit alpha1 B)
- ERGIC3 (ERGIC and golgi 3)
- PTMA (prothymosin alpha)
- GLRX (glutaredoxin)
- MPP3 (MAGUK p55 scaffold protein 3)
- PTK2B (protein tyrosine kinase 2 beta)
- ASGR2 (asialoglycoprotein receptor 2)
- REG1CP (regenerating family member 1 gamma, pseudogene)
- CASP6 (caspase 6)
- EPOR (erythropoietin receptor)
- CEP76 (centrosomal protein 76)
- DICER1 (dicer 1, ribonuclease III)
- LYRM1 (LYR motif containing 1)
- ZXDC (ZXD family zinc finger C)
- EGOT (eosinophil granule ontogeny transcript)
- RFPL2 (ret finger protein like 2)
- ZXDB (zinc finger X-linked duplicated B)
- ERLIN1 (ER lipid raft associated 1)
- HCG4B (HLA complex group 4B)
- PLA2G4A (phospholipase A2 group IVA)
- CETN1 (centrin 1)
- TADA3 (transcriptional adaptor 3)
- XK (X-linked Kx blood group antigen, Kell and VPS13A binding protein)
- CCNA2 (cyclin A2)
- MELK (maternal embryonic leucine zipper kinase)
- AGXT (alanine--glyoxylate aminotransferase)
- PSMB5 (proteasome 20S subunit beta 5)
- OGN (osteoglycin)
- FN1 (fibronectin 1)
- HMOX1 (heme oxygenase 1)
- CAPN10 (calpain 10)
- FLRT3 (fibronectin leucine rich transmembrane protein 3)
- WDR59 (WD repeat domain 59)
- CASP1 (caspase 1)
- CD7 (CD7 molecule)
- DDX28 (DEAD-box helicase 28)
- ANKRD10 (ankyrin repeat domain 10)
- ISOC1 (isochorismatase domain containing 1)
- HSPH1 (heat shock protein family H (Hsp110) member 1)
- RBMS1 (RNA binding motif single stranded interacting protein 1)
- ANK1 (ankyrin 1)
- PLXNA1 (plexin A1)
- OAT (ornithine aminotransferase)
- ADCY9 (adenylate cyclase 9)
- TBPL1 (TATA-box binding protein like 1)
- NR0B1 (nuclear receptor subfamily 0 group B member 1)
- ABCA1 (ATP binding cassette subfamily A member 1)
- CNOT8 (CCR4-NOT transcription complex subunit 8)
- RPL18 (ribosomal protein L18)
- PKP3 (plakophilin 3)

Down-regulated or lower (76):
- ENPP1 (ectonucleotide pyrophosphatase/phosphodiesterase 1)
- EIF2B3 (eukaryotic translation initiation factor 2B subunit gamma)
- PRCP (prolylcarboxypeptidase)
- HCN2 (hyperpolarization activated cyclic nucleotide gated potassium and sodium channel 2)
- CDK17 (cyclin dependent kinase 17)
- TMEM230 (transmembrane protein 230)
- PTPN21 (protein tyrosine phosphatase non-receptor type 21)
- CIB2 (calcium and integrin binding family member 2)
- C11orf71 (chromosome 11 open reading frame 71)
- ASAP3 (ArfGAP with SH3 domain, ankyrin repeat and PH domain 3)
- DPP6 (dipeptidyl peptidase like 6)
- DDX19A (DEAD-box helicase 19A)
- C2 (complement C2)
- CTTN (cortactin)
- CACNB1 (calcium voltage-gated channel auxiliary subunit beta 1)
- HLA-DRA (major histocompatibility complex, class II, DR alpha)
- CREB1 (cAMP responsive element binding protein 1)
- PRY (PTPN13 like Y-linked)
- MRPL19 (mitochondrial ribosomal protein L19)
- GATA3 (GATA binding protein 3)
- ATP5PD (ATP synthase peripheral stalk subunit d)
- NPM1 (nucleophosmin 1)
- HOOK1 (hook microtubule tethering protein 1)
- CCT8L2 (chaperonin containing TCP1 subunit 8 like 2)
- FTCD (formimidoyltransferase cyclodeaminase)
- CASP2 (caspase 2)
- ARF1 (ARF GTPase 1)
- ADK (adenosine kinase)
- CRB1 (crumbs cell polarity complex component 1)
- H2BC8 (H2B clustered histone 8)
- ATP2C1 (ATPase secretory pathway Ca2+ transporting 1)
- GM2A (ganglioside GM2 activator)
- ARHGEF7 (Rho guanine nucleotide exchange factor 7)
- ATP2B3 (ATPase plasma membrane Ca2+ transporting 3)
- CDKN1C (cyclin dependent kinase inhibitor 1C)
- DLGAP1 (DLG associated protein 1)
- ZNF443 (zinc finger protein 443)
- DTNA (dystrobrevin alpha)
- CAB39 (calcium binding protein 39)
- KHDRBS3 (KH RNA binding domain containing, signal transduction associated 3)
- ARL4C (ARF like GTPase 4C)
- CHMP6 (charged multivesicular body protein 6)
- APOC2 (apolipoprotein C2)
- IFT122 (intraflagellar transport 122)
- PCM1 (pericentriolar material 1)
- CD3E (CD3 epsilon subunit of T-cell receptor complex)
- CLINT1 (clathrin interactor 1)
- XPO7 (exportin 7)
- TRAPPC3 (trafficking protein particle complex subunit 3)
- DSP (desmoplakin)
- SH3BP5 (SH3 domain binding protein 5)
- IMPG1 (interphotoreceptor matrix proteoglycan 1)
- CCDC59 (coiled-coil domain containing 59)
- IFNA2 (interferon alpha 2)
- BCR (BCR activator of RhoGEF and GTPase)
- CTBP2 (C-terminal binding protein 2)
- SMNDC1 (survival motor neuron domain containing 1)
- NRG1 (neuregulin 1)
- CCZ1 (CCZ1 vacuolar protein trafficking and biogenesis associated)
- BMP1 (bone morphogenetic protein 1)
- MTERF3 (mitochondrial transcription termination factor 3)
- CALCRL (calcitonin receptor like receptor)
- CALM1 (calmodulin 1)
- SLF2 (SMC5/6 complex localization factor 2)
- HGF (hepatocyte growth factor)
- HAVCR1 (hepatitis A virus cellular receptor 1)
- CDC14B (cell division cycle 14B)
- PLEKHH3 (pleckstrin homology, MyTH4 and FERM domain containing H3)
- BAHCC1 (BAH domain and coiled-coil containing 1)
- KAT7 (lysine acetyltransferase 7)
- CYP3A43 (cytochrome P450 family 3 subfamily A member 43)
- LPGAT1 (lysophosphatidylglycerol acyltransferase 1)
- ACO2 (aconitase 2)
- ETF1 (eukaryotic translation termination factor 1)
- GZMM (granzyme M)
- APC2 (APC regulator of Wnt signaling pathway 2)

Gene list: CPC006 H1299 6H-7b-cis-10.0
